# CPC004 HCC515 6H-epirubicin hydrochloride-10.0

Organism: Homo sapiens
Source: Enrichr library LINCS L1000 Chem Pert
Set type: genes differentially expressed after treatment with a drug or compound
Resource: https://clue.io/

Up-regulated or higher (49):
ADCK2 ANK2 APOBEC3A APOBEC3B ARHGAP12 ASAP2 ASS1 ATP6V0A1 ATP8B2 CAST CDC14B CDK10 COL4A3 CTBP2 CYP1A2 CYP2E1 DICER1 DOCK2 DOCK6 ECEL1 ECPAS EID1 ETHE1 H1-10 HAVCR1
IDH3G IER3 IER3IP1 IGF2R IGFALS KAZN KIAA0319L KLHL20 KLHL27 KNL1 KRT31 NOS2 NR0B1 NR0B2 P2RY2 PGAM1 PHC1 PPP3R1 PRMT2 RIPOR1 RNH1 SPAG1 TGM2 TM9SF1

Down-regulated or lower (114):
- CDHR1 (cadherin related family member 1)
- AMACR (alpha-methylacyl-CoA racemase)
- SH3BP5 (SH3 domain binding protein 5)
- SLC52A1 (solute carrier family 52 member 1)
- CLDN7 (claudin 7)
- MAP2K5 (mitogen-activated protein kinase kinase 5)
- CYP27B1 (cytochrome P450 family 27 subfamily B member 1)
- RECK (reversion inducing cysteine rich protein with kazal motifs)
- HDAC6 (histone deacetylase 6)
- JPT2 (Jupiter microtubule associated homolog 2)
- CTTN (cortactin)
- SLC22A1 (solute carrier family 22 member 1)
- ZNF586 (zinc finger protein 586)
- CYP3A43 (cytochrome P450 family 3 subfamily A member 43)
- KAT6A (lysine acetyltransferase 6A)
- JMJD6 (jumonji domain containing 6, arginine demethylase and lysine hydroxylase)
- ALX3 (ALX homeobox 3)
- RAC2 (Rac family small GTPase 2)
- STAT5B (signal transducer and activator of transcription 5B)
- CACNB1 (calcium voltage-gated channel auxiliary subunit beta 1)
- FBXW4 (F-box and WD repeat domain containing 4)
- CACNA1I (calcium voltage-gated channel subunit alpha1 I)
- ANGPTL2 (angiopoietin like 2)
- UTP25 (UTP25 small subunit processome component)
- ARID3B (AT-rich interaction domain 3B)
- ERBB3 (erb-b2 receptor tyrosine kinase 3)
- SMNDC1 (survival motor neuron domain containing 1)
- ATP2B4 (ATPase plasma membrane Ca2+ transporting 4)
- SLC19A4P (solute carrier family 19 member 4, pseudogene)
- LIPA (lipase A, lysosomal acid type)
- SQOR (sulfide quinone oxidoreductase)
- DPYSL3 (dihydropyrimidinase like 3)
- KLHL21 (kelch like family member 21)
- GDPD5 (glycerophosphodiester phosphodiesterase domain containing 5)
- DNAI2 (dynein axonemal intermediate chain 2)
- CALU (calumenin)
- ABLIM1 (actin binding LIM protein 1)
- ANKRD10 (ankyrin repeat domain 10)
- ANXA5 (annexin A5)
- BRF2 (BRF2 general transcription factor IIIB subunit)
- CCR9 (C-C motif chemokine receptor 9)
- TP53BP1 (tumor protein p53 binding protein 1)
- NALF2 (NALCN channel auxiliary factor 2)
- CHTOP (chromatin target of PRMT1)
- HLTF (helicase like transcription factor)
- AQP1 (aquaporin 1 (Colton blood group))
- CSNK2A1 (casein kinase 2 alpha 1)
- GFPT1 (glutamine--fructose-6-phosphate transaminase 1)
- CPNE3 (copine 3)
- DCAF8 (DDB1 and CUL4 associated factor 8)
- AHNAK (AHNAK nucleoprotein)
- MNAT1 (MNAT1 component of CDK activating kinase)
- FTCD (formimidoyltransferase cyclodeaminase)
- FOXC2 (forkhead box C2)
- GATA1 (GATA binding protein 1)
- CAV2 (caveolin 2)
- FUT7 (fucosyltransferase 7)
- AURKA (aurora kinase A)
- C3 (complement C3)
- ARID5B (AT-rich interaction domain 5B)
- HLA-C (major histocompatibility complex, class I, C)
- FAM149B1 (family with sequence similarity 149 member B1)
- DNAL4 (dynein axonemal light chain 4)
- CTRL (chymotrypsin like)
- CCHCR1 (coiled-coil alpha-helical rod protein 1)
- ERLIN1 (ER lipid raft associated 1)
- BRD4 (bromodomain containing 4)
- APEH (acylaminoacyl-peptide hydrolase)
- STUB1 (STIP1 homology and U-box containing protein 1)
- CFLAR (CASP8 and FADD like apoptosis regulator)
- ASPH (aspartate beta-hydroxylase)
- FAT1 (FAT atypical cadherin 1)
- CYTH1 (cytohesin 1)
- PHKB (phosphorylase kinase regulatory subunit beta)
- CHRNG (cholinergic receptor nicotinic gamma subunit)
- DMAC2L (distal membrane arm assembly component 2 like)
- SKIC2 (SKI2 subunit of superkiller complex)
- ASIC2 (acid sensing ion channel subunit 2)
- AOC4P (amine oxidase copper containing 4, pseudogene)
- ARL4D (ARF like GTPase 4D)
- ACAA1 (acetyl-CoA acyltransferase 1)
- KXD1 (KxDL motif containing 1)
- URI1 (URI1 prefoldin like chaperone)
- CYBB (cytochrome b-245 beta chain)
- CYLD (CYLD lysine 63 deubiquitinase)
- ATXN7L1 (ataxin 7 like 1)
- ANO10 (anoctamin 10)
- ACTB (actin beta)
- CREBBP (CREB binding lysine acetyltransferase)
- ADH5 (alcohol dehydrogenase 5 (class III), chi polypeptide)
- BTG3 (BTG anti-proliferation factor 3)
- HAND2 (heart and neural crest derivatives expressed 2)
- BCR (BCR activator of RhoGEF and GTPase)
- DMD (dystrophin)
- FDFT1 (farnesyl-diphosphate farnesyltransferase 1)
- BNIP3L (BCL2 interacting protein 3 like)
- CARMIL1 (capping protein regulator and myosin 1 linker 1)
- KIF14 (kinesin family member 14)
- GUCA1A (guanylate cyclase activator 1A)
- HOMER2 (homer scaffold protein 2)
- BHLHE40 (basic helix-loop-helix family member e40)
- EED (embryonic ectoderm development)
- EGFR (epidermal growth factor receptor)
- ARHGAP25 (Rho GTPase activating protein 25)
- CRHR1 (corticotropin releasing hormone receptor 1)
- CCN2 (cellular communication network factor 2)
- CD6 (CD6 molecule)
- ABCD2 (ATP binding cassette subfamily D member 2)
- DOC2B (double C2 domain beta)
- AOAH (acyloxyacyl hydrolase)
- RFC2 (replication factor C subunit 2)
- ARPC2 (actin related protein 2/3 complex subunit 2)
- GJB1 (gap junction protein beta 1)
- EDA (ectodysplasin A)
